# Amprenavir-600 mg/kg in CMC-Rat-Kidney-3d

Organism: Rattus norvegicus
Source: Enrichr library DrugMatrix
Set type: genes differentially expressed in rat or human cells and tissues after a compound
Resource: https://ntp.niehs.nih.gov/drugmatrix/

Up-regulated or higher (310):
Abcb6 Abcf1 Acads Acadvl Acly Acp2 Adam15 Add3 Adh1c Adnp Adora3 Agpat1 Akap17a Akr1a1 Alad Aldh16a1 Anapc15 Anxa1 Ap2m1 Arl4a Asic3 Aspg Atf3 Atg101 Atp13a1
Atp1b1 Atp6v0b Atp6v1c1 Bach1 Banf1 Bckdhb Bex3 Bola1 Bsg Btg2 C1qa C1qb C1qc C7h8orf82 Cavin3 Cd74 Cdipt Chkb Chst10 Cib1 Cisd3 Cldn3 Cln6 Clpp Cnppd1
Cog2 Cope Cops4 Cops6 Copz1 Cox19 Ctsf Ctsl Cuta Dao Dapk1 Ddx1 Depp1 Dgcr6 Diaph1 Dis3l Dlc1 Dnajc15 Dnlz Dnpep Dohh Dpp4 Dpp7 Dus1l Echdc2
Edf1 Eef1b2 Eef2 Eif2s1 Eif3g Eif3h Eif4a1 Eif5 Elovl1 Emc10 Erp29 Espn Etf1 Etnk1 Exosc4 Ezr Fahd2a Fam98a Fbxo9 Fbxw5 Fcgrt Flna Fth1 Fuca1 Gadd45a
Gadd45gip1 Gbe1 Gchfr Gda Ggh Glod5 Glul Glyatl2 Gng13 Gnmt Gpx3 Grhpr Gss Gsta2 Gstp1 Gstt1 Gstt3 H1f0 Haao Hexa Hmga2 Hopx Hrg Hspbp1 Ibsp
Ier2 Igfbp2 Inhbe Inmt Ip6k1 Isyna1 Itpa Ivd Jun Kcna2 Khk Klc1 Klc4 Klf4 Klf6 Klf9 Klk1b3 Lamp1 Laptm4b Ldhd Lmcd1 LOC690109 Ltap1 Macrod1 Mag
Man2c1 Map2k5 Mbd3 Med1 Med25 Mgat1 Mif Mmp2 Mmp9 Mpst Mrpl28 Mrps5 Msrb1 Mvd Nat8f3 Naxd Naxe Ndufb8 Ndufs7 Ninj1 Nlgn2 Nme2 Nomo1 Npc2 Nr1h3
Nr1h4 Ntmt1 Nudt16l1 Odc1 Oplah Osgin1 Pah Pcbp4 Pdrg1 Pecr Per1 Pfdn1 Pgap6 Pitpnb Pklr Pkp2 Plbd2 Plcg1 Pmpca Pmvk Pnrc1 Popdc2 Ppfia4 Ppie Ppp1ca
Prelid1 Prodh2 Prph Prr13 Prss8 Psmb3 Psmb4 Psmb7 Psmc2 Psmc4 Psmd3 Psmd4 Psme1 Pth2r PTHR1 Ptprj Puf60 Rab11fip5 Rab17 Rabl6 Rarres2 Rbbp7 Rbp1 Ren RGD1561181
RGD1563521 RGD1564906 Rhcg Rin2 Ripk4 Rnaset2 Rpl10a Rpl39 Rps10 Rps15 Rps17 Rps3a Rrp7a RT1-DMb S100a1 S100a4 Sae1 Sars1 Sat2 Scnm1 Sdhb Sert1 Sertad1 Sgta Shmt2
Slc17a5 Slc22a1 Slc22a12 Slc22a2 Slc25a25 Slc25a33 Slc25a4 Slc3a1 Slc6a18 Smad5 Sparc Src St3gal5 Stard10 Stat3 Stx5 Swi5 Tacr1 Tagln2 Taldo1 Tff3 Tgm2 Timm13 Tle5 Tmem134
Tmem223 Tmem252 Tmem256 Tmem50a Tmem51 Tnfrsf12a Tor1b Tpm2 Trak1 Trappc1 Trappc6a Trim35 Tsc22d1 Tsc22d4 Tsku Tspan1 Tst Tubb4b Txnip Tyrobp Uap1l1 Ubald1 Ucp1 Unc45a Uqcc2
Urod Use1 Usp2 Usp3 Vim Vps51 Wfdc2 Xylb Zdhhc16 Zfp219

Down-regulated or lower (290):
Aadat, Abhd14b, Acaa2, Acadm, Acox1, Acsm2, Acta2, Acy1, Adi1, Adss2, Auh, Agxt2, Ak3, Aldh6a1, Amacr, Ankrd13c, Anp32e, Anpep, Anxa5, Apcs, Apoo, Arf4, Aspa, Atad1, Atp1b3,
Atp5f1a, Atp5f1c, Atp5f1d, Atp5mc1, Atp5mc3, Atp5pb, Atp6ap2, Bcap31, Bckdk, Bkgd, Bri3, Btbd1, Btf3, Bzw1, C18h18orf32, Calb1, Calm2, Canx, Cbr4, Ccdc47, Ccn2, Ccni, Cd63, Cdc42, Cdo1,
Cept1, Cert1, Ces1c, Chpt1, Ciao2a, Cltc, Cltrn, Cmbl, Coa5, Col4a5, Comt, Copa, Cops9, Cox5a, Cox7b, Cpeb4, Cpq, Crtap, Cs, Cstb, Cth, Ctsc, Ctsd, Ctsh, Cubn,
Cxcl12, Cxxc5, Cyb5a, Cycs, Cyp4a8, Cyp51, Dcxr, Degs1, Dek, Dhtkd1, Dio1, Dstn, Dusp7, Echs1, Eci3, Egf, Epcam, Fads1, Fbln5, Fbp1, Fbxw11, Fh, Fmc1, Fmo1, Fmo3,
Fxyd2, G0s2, G6pc1, Gal, Galnt11, Gatm, Gclc, Gclm, Gdi2, Gnpnat1, Golga7, Gspt1, Gsr, Hadh, Hadhb, Hao2, Hibadh, Hipk1, Hmgb1, Hmgn1, Hnmt, Hnrnpf, Hnrnpk, Hp1bp3, Hprt1,
Hsbp1, Hsd11b2, Hspa8, Hspe1, Iah1, Idh3g, Igfbp5, Immt, Ivns1abp, Jade1, Kank1, Kat2b, Kdelr2, Kgd4, Kiaa1191, Pnp, Krt7, Lamp2, Lamtor2, Ldha, Ldhal1, Ldhb, Lhpp, LOC103690178, Lrp2,
Ltbp4, Lyz2, Maf, Mal2, Marchf6, Mat2b, Mccc1, Mcee, Mgst1, Mpc1, Mrfap1, Mrpl17, Mrpl53, Mrps23, Mtarc2, Mtch2, Myh9, Ndfip1, Ndrg1, Ndufb11, Nedd4, Nedd8, Nek7, Nid2, Nit2,
Nlrp6, Nnt, Npm1, Nptn, Nudt4, Nudt7, Osbpl9, P4hb, Pawr, Pcbp1, Pck1, Pdia3, Pdk2, Pgk1, Pgrmc1, Plau, Plekhb2, Plpbp, Pnrc2, Pole4, Ppfibp1, Ppp1cc, Ppp2ca, Ppp2r1b, Prdx1,
Prkar2a, Psma1, Psma2, Psma6, Psph, Ptger3, Pttg1ip, Pyroxd2, Rab11b, Rab29, Rab5if, Ran, Rbm39, Rere, Retsat, Rfk, RGD1565889, Rheb, Rhoa, Rida, Rnf5, Rpl10, Rpl23, Rpl32, Rpl6,
Rps19, Rps20, Rraga, Sccpdh, Sdcbp, Sdhd, Sec11c, Sec23b, Selenof, Selenop, Serp1, Slc25a10, Slc25a3, Slc27a2, Slc31a2, Slc37a4, Slc3a2, Slc4a4, Slco1a1, Smim7, Smpd1, Snw1, Snx2, Snx3, Snx6,
Sod2, Sorbs1, Sostdc1, Spon1, Spp1, Spp2, Srsf11, Srsf5, Stard7, Stmn1, Sub1, Suclg1, Sult1c2a, Sypl1, Tardbp, Tbca, Tceal9, Thap4, Timm23, Tm9sf2, Tmbim6, Tmed2, Tmem128, Tmem183a, Tmem9b,
Tnni3, Tpm4, Tram1, Tspan12, Txn1, Uba2, Uqcrc2, Vdac2, Vdac3, Vps29, Wbp2, Wls, Ybx1, Ywhah, Zfp36l2
